Organism: Homo sapiens
Source: Enrichr library LINCS L1000 Chem Pert
Set type: genes differentially expressed after treatment with a drug or compound
Resource: https://clue.io/

Up-regulated or higher (64):
IFI27, ISG15, XAF1, PIK3R1, DNAJC6, SOX9, CIB1, LIMCH1, MXRA5, ELF1, ZNF91, MGST3, DYNLT3, CST3, STN1, TFF1, MUC2, TST, ERBB2, NIPSNAP1, TNFSF13, OLFM4, HADHA, S100P, BST2,
SPINK4, FUCA1, TGFBR2, PTGER4, MSLN, GLRX, CCND1, HES1, GSN, ANXA4, IGFBP7, ADIRF, FOLR1, MT1M, CXCL8, RAP1GAP, TENT5A, TOB1, FCGBP, FBP1, DHRS2, SLC12A2, ADO, PSCA, TOX3,
CEACAM6, FN1, SRPX, MVP, MFAP5, ARL6IP5, BHLHE41, MAOA, KYNU, SPATA20, STXBP1, MAF, TTC3, NPDC1

Down-regulated or lower (160):
ANP32E, APOBEC3B, ASF1B, ASPM, ATAD2, AURKA, AURKB, BARD1, BIRC5, BUB1, CBX5, CCNA2, CCNB2, CCNF, CD24, CDC20, CDC25A, CDC25B, CDC45, CDC6, CDCA3, CDCA8, CDH1, CDK1, CDKN3,
CDT1, CENPA, CENPF, CENPM, CENPN, CENPU, CEP55, CKS1B, CKS2, DBF4, DHFR, DLGAP5, DNAJC9, DONSON, DSCC1, DTL, DUT, EREG, ESPL1, ESR1, EXO1, EZH2, FANCG, FANCI, FBXO5,
FEN1, FGFBP1, FOXM1, FST, GINS1, GINS2, GTSE1, GZMB, H2AX, H2AZ1, H2BC8, HELLS, HJURP, HMGB2, HMMR, HPRT1, HSPA14, IDO1, IL13RA2, IL1R2, KIF11, KIF15, KIF18B, KIF20A, KIF4A,
KIFC1, KPNA2, KRT14, KRT5, LBR, LIG1, LMNB1, LMNB2, MAD2L1, MCM10, MCM2, MCM3, MCM4, MCM5, MCM6, MCM7, MELK, MKI67, MYBL2, NCAPG, NCAPG2, NCAPH, NDC80, NEIL3, NEK2,
NIBAN1, NREP, NSD2, NUSAP1, OIP5, PBK, PCLAF, PCNA, PHGDH, PIMREG, PLK1, PLK4, POLE2, PRC1, PRIM1, PSAT1, PSIP1, PSPH, PSRC1, PTTG1, RAB4A, RACGAP1, RAD51, RBBP8, RFC2,
RFC3, RFC4, RRM1, RRM2, RUBCNL, SLC7A5, SMAD1, SMC2, SMC4, SPAG5, SPARCL1, SPC25, SPDL1, STMN1, SULF1, TACC3, TBC1D9, TCL1A, TIMELESS, TK1, TMPO, TOP2A, TPX2, TRIP13, TRMT5,
TROAP, TTK, TYMS, UBE2C, UBE2S, UGCG, USP1, VRK1, YKT6, ZWINT

Gene list: LJP006 HT29 24H-palbociclib-10
